Gene list: Messenger Diabetic Nephropathy Rosiglitazone GSE139987 2
Species: Mus musculus
Database: Enrichr library RNAseq Automatic GEO Signatures Mouse
Study: GSE139987
Set type: genes differentially expressed between conditions of a GEO RNA-seq study

Up-regulated or higher (249):
Mecom, AW822252, Atp6v0d2, Ston1, Acnat2, Ptgs1, Wsb1, Gc, Gldc, Heph, Dhrs7, Tet1, Spata31f1a, Chst15, Abcb1b, Crispld2, Fgg, Pear1, Matn2, Txnip, Slc5a9, Akr1c19, Ptprd, Tacc1, Gm3055,
Bgn, Hacl1, Gsto1, Mgat4a, Kcnj10, Fkbp5, Cadps2, Klk1, Slc16a5, Cry2, Kng2, Olfml3, Xdh, Atp4a, Ugt1a1, Atp6v1g3, Cwh43, Calb1, Gsta1, LHFP, Clcnkb, Mgst1, Cyp24a1, L1cam, Slc13a2,
Gpc3, Kcne1, Tmem213, Myo1b, Pappa, Efhd1, Rhcg, Akr1c13, Cdk18, Scnn1a, Adgrl1, Spon1, Prdm5, Acss1, Capn5, Il33, C3, Sesn2, Myof, Reep6, Exph5, Slc6a6, Serpinb1a, Lrp1, Trpv5,
Hoxd8, Srebf1, Cyp1b1, Slc8a1, Kirrel1, Zfp970, Emilin1, Sv2a, Txndc16, Hebp1, Atp6v1c2, Clu, Ldlr, Apoe, Tspan8, Ly6c1, D630023F18Rik, Heg1, Scnn1b, Slc4a3, Man2a1, Lamc2, Gsta5, Spp1, Greb1,
Abca8a, Gucy1a1, Cxcl12, Gsta4, Rap1gap2, Daam2, Oat, Scd2, S100g, Kit, Prodh2, Trpm6, Adamtsl2, Rhbg, CT868723.1, Per2, Hpd, Aif1l, Kynu, Alb, St14, BC089597, Fga, Pde3b, Aqp6,
Zbtb16, Mrc2, Slc26a4, Lad1, Peg3, Agmo, Spns2, Tmtc1, Prdm16, Atp2b4, Hk1, Cyp4a14, Cyp2c23, Cuedc1, Pkm, Col6a1, Ugt1a6a, Slc2a9, Gstt1, Ptges, Nid1, Vipr1, Anxa6, Gpat3, Kif26b,
Defb1, Mt1, Atp6v1b1, Sec14l1, Acss3, Col6a2, Abcb1a, Irs1, Pklr, Dkk3, Wfdc2, Osbpl5, Gpt, Acot3, Hsd11b2, Cdhr2, Angptl3, Aqp2, Slc4a9, Slco1a8, Cry1, Hmgcs2, Foxo3, Cbr1, Ltbp3,
Cyp27b1, Slc4a1, Pde4d, Phactr1, Ckmt1, Slc27a1, Frmd4b, Tubb2a, Ndrg1, Adamts14, Dsg2, Wdr91, Pdk1, Tanc1, Mtarc1, Stim1, Cyp4a10, Ifitm2, Lbh, Slc2a4, Pck1, Trf, Epb41l3, Kyat3, Agfg2,
Kcnq1, Slc16a6, Ecm1, Cyp2d40, Ccdc198, Clca3a1, Slc5a12, Abcc4, Fbln5, Sulf2, Mfge8, Ugt1a2, Apoc1, Slco2b1, Scnn1g, Ccbe1, Serpinb9, Gsta2, Spp2, Selenow, Aldh1a1, Hoxd9, Pdxk, Acer2, Cd59a,
Cyp2d22, Sh3pxd2a, Cyp2d26, Tmem52b, Sult1a1, Zfp395, Bhmt, Abca13, F2r, Wnk4, Tagln2, Zim1, Ugt2b34, Zfp467, Klhl3, Acat3, Cacna2d1, Slc45a3, Loxl1, Kcnj1, Pdgfra, Slc12a3, Lrrc32, Mpzl2

Down-regulated or lower (250):
Cyp51, Hsph1, Ccdc6, Abcc9, St8sia1, Washc4, Akr1b1, Ugt8a, Acy3, Slc9a8, Ctxn3, Adhfe1, Il13ra1, Slc1a1, Pdk3, Rab11fip3, Zfp781b, Ca3, Ntng1, Ppic, Timp3, Itgb6, Slc22a30, Selenop, Slc5a8,
Nxpe3, Trdn, Tmem25, Med14, Usp8, Osbp2, Mtrex, Gcnt1, Cd55, Serpinf2, Hsd17b11, Slc17a3, Gm6300, Galnt7, Csf1r, Lypla1, Tspan5, Sap30, Acsm3, Irf6, Alox15, Nap1l1, Lactb, Idi1, Itfg1,
Ptchd1, Crot, Cox15, Fmo5, Slc22a7, Golm2, Pcdh7, Slc6a9, Cutal, Entpd4, Slc7a13, Tmem229a, Ido2, Slc22a2, Armc1, Slc22a12, Degs2, Reep5, Pank1, Gmpr, Tmem150a, Lpgat1, Ugt2b37, Slc22a6, Cyp4b1,
Ca4, Chrdl1, Ghr, Adgrl2, Pals2, Tmigd1, Atp11a, Ubiad1, Ppt2, Slc22a28, Rgl1, Col19a1, Slc46a3, Ugt2b38, Spats2l, Paqr7, Herc4, Gss, Gpr137b, Slc12a2, Cyp2a4, Zbtb44, Arpp19, Med28, Met,
Mlec, Agps, Dio1, Vps8, Smarca2, Acot12, Bdh1, Igf2bp1, Cyp2j13, Cadm1, Mpped2, Amacr, Secisbp2l, Plau, B4galt5, Gm11992, Ggt1, Akr1c14, Uap1, Gclm, Myef2, Coasy, Slc9d1, Proc, Slc22a19,
Eif1ad7, Rab32, Arhgap42, Nceh1, Zfp641, Slc39a10, Tasor, Fcamr, Tmppe, Cndp2, Cd36, Keg1, Josd1, Azgp1, Akr1c18, Pdzrn3, Ggct, Cyp4a12a, Lipo2, Pdgfd, Pi4ka, Erc2, Csad, Tent5a, Far1,
Trps1, Mmp13, Chst7, Atrnl1, Lpl, Oxct1, Cyp7b1, Lap3, Pzp2, Frzb, Cdr1, Snx31, Spsb2, Adh1, Slc33a1, Stbd1, AI481877, Fgf1, Nek7, Gcnt2, Ctbs, Kap, Slc41a2, Ntn1, Znrf2,
Veph1, Dpp7, Ehhadh, Mtor, Chst11, Neu1, Cckar, Mogat1, B3galt5, Galns, Ugt3a1, Phkb, BC035947, Tmem144, Me1, Cmtm6, Bcat1, Slitrk6, Slco1a1, Dhx29, Cpox, Entpd4b, Abhd2, Kpna4, Myo5a,
Vwa1, Plaa, Zfp937, Rims2, Gpd2, C8a, Abhd3, Mpv17l, Plod2, Gjb2, Il34, Slc25a21, Mindy2, Mep1b, Sema3c, Mfap3l, Rlf, Cpe, Osbpl3, Atp13a3, Ugcg, Ces1f, Prkd3, Slc39a8, Ace,
Ldc1, Vill, Glb1, Derl2, Hs6st2, Psap, Tmem86a, Htra1, Tc2n, Tyw3, Cacul1, Gabrb3, Sec14l3, Arsg, Slc22a26, Myom3, Dock4, Hykk, Aldh3a2, Eif1ad3, H3c14, Ldhd, Zpld1, Dnajc22, Mep1a
